Organism: Rattus norvegicus
Source: KEA3, kinase perturbations GEO library
Content: genes that change after a single kinase is perturbed (GEO study)

Genes (279):
Rpl22, Parl, Nsmce1, Rab9a, Ctnnbl1, Zp2, Ooep, Tle6, mt-Co1, Lcn2, Pdia4, Impdh2, Bst2, Cat, Zfp622, Psmg4, Stk3, Zcchc18, Rpn2, RT1-CE12, Tuba1c, Tex15, Emilin2, Cct4, Srp68,
Glo1, Nucleolin, Psme3ip1, Mis18a, Hnrnpc, Aldh1a1, Cops9, Rpp14, Urod, Ndufa2, Akap8, Cops4, Aprt, Snrpd2, Gabarapl2, Uqcrc1, Sf3a3, Iscu, Nop53, Fxyd3, Tmed2, Sf3b5, Vhl, Rps24, Ciapin1,
Esrp1, Itpr3, Rpp21, Ly6c, Arl15, Atp5mg, Eef1d, Rps21, Gdf9, Hbb-b1, Ddx24, Rps6, Atxn7l3b, Sqle, Nsa2, Gyg1, Ivns1abp, Rnf26, Lamtor2, Rpl3, Slc12a2, Cd9, Dnaja2, Ppp1cc, Dennd4c,
Dnmt1, Uchl1, Rpl23, Rpl41, Eif1b, Med17, Adipor1, Mmp14, Lsm14a, Morf4l2, Gdpd1, Cd99, Hbb-bt, Rps18, Cox7b, Ndufa11, Ndufc1, Rpl9, Ppp2cb, Gsta4, Slc25a51, Cox6c, Tnip1, Rplp1, Gprasp2,
Snu13, Stx8, Morf4l1, Supt4h1, Rps4x-ps13, Swi5, Ung, Cdkn1b, Hspa8, Fam111a, RT1-A3, Ctsb, Serpine2, Cstf2t, Fth1, Eif4a1, Rhoa, Apoc1, Sec13, Actb, Zp3, Rps6ka6, Ei24, Serbp1, Rflna,
Dtd1, Ckb, Hspa4, Copa, Cpeb1, U2af1, Ifi27, Kctd10, RT1-T24-3, Mrps23, Rpl18, RT1-T24-4, Zfp57, Stambpl1, Rpl7a, Ubc, Psap, Commd8, Rps2-ps42, Bod1, Hnrnpm, Timm23, Spon1, Gm2a, Eef1g,
Phb1, Parp1, Rpl24, Hint2, Arpc1a, Id1, Slc6a6, Psmg2, C1qbp, LOC100910406, Ccdc47, Olfml3, Sdf4, Tpt1, Uqcrfs1, Rps4x, Rps11, Ccno, Timm13, Ptgr1, Txnip, Ndrg4, Skp1, Ublcp1, Lgals1,
Ifi27l2a, Tf, Dync1h1, Pcbp1, Spn, Pla2g2a, Fam50a, Tdrd1, Id3, Rps10, Sat1, Snx6, Cept1, LOC100360507, Tmem168, Eif3k, Dazap2, Ppp2r1b, Atf1, Polr3k, Rps16, Akr1b1, Hmgn1, Prph, Zfas1,
Rfc3, Bmpr1a, Mtmr14, Zfp330, Sod1, Isg15, Atp5mk, Kcmf1, Vrk3, Eif5a, Psmc2, Hspd1, Ptbp1, Rpl5, C1qtnf12, Marcksl1, Ech1, HBA1, Rplp0, Fam98a, Spcs1, Upf2, Gstp1, Ap2s1, Qars1,
Lyar, Prdx1, Rpl29, Cd74, Upf3b, Sacm1l, Washc5, Ranbp6, Rps9, Hsp90b1, Clk1, Sarnp, Erh, Uqcrq, Eif3d, LOC257642, Klhl8, Dynll2, Psmb6, Cdkn1c, Rps14, Rpl27a, Rps3a, Mterf4, Rpl11,
Ndufc2, Noct, Dppa3, Rps27a, Rps28, Rps23, Ccdc124, Eif3g, Tspan8, Fubp1, Rps3, Ywhah, Rad51c, Eef2, LOC683034, Cnot10, Cxxc5, Eef1a1l2, Eci2, Tm2d3, Trappc3, Psmb7, Ndrg2, Gnl3, Pfdn5,
Tmem41b, Rps8, Sumo1, LOC100912996

Set: NTRK3 DRUGACTIVATION RAT GSE20358 SAMPLE 1898
